Organism: Homo sapiens
Source: Enrichr library LINCS L1000 Chem Pert
Set type: genes differentially expressed after treatment with a drug or compound
Resource: https://clue.io/

Up-regulated or higher (32):
CDIPT, PAM, ABCG1, P4HTM, GRN, HLA-E, PINK1, HDAC6, ABCC3, SAT1, ERBB2, DDX3Y, TRIM22, WIPI1, STOM, SOX4, COL4A2, SPATA20, DNAJB2, NEDD9, LGALS8, GSN, SERPINE1, LTA4H, KDM5D,
MAN2A1, FN1, POLD4, DST, PXDN, FABP4, COL4A1

Down-regulated or lower (35):
- HAT1 (histone acetyltransferase 1)
- TIPIN (TIMELESS interacting protein)
- PHLDA1 (pleckstrin homology like domain family A member 1)
- XIST (X inactive specific transcript)
- TMEM158 (transmembrane protein 158)
- OIP5 (Opa interacting protein 5)
- CXCL5 (C-X-C motif chemokine ligand 5)
- CYCS (cytochrome c, somatic)
- SKP2 (S-phase kinase associated protein 2)
- LTF (lactotransferrin)
- RFC5 (replication factor C subunit 5)
- CCL2 (C-C motif chemokine ligand 2)
- EIF1AX (eukaryotic translation initiation factor 1A X-linked)
- LAMP5 (lysosome associated membrane protein 5)
- GINS1 (GINS complex subunit 1)
- DSCC1 (DNA replication and sister chromatid cohesion 1)
- KRT13 (keratin 13)
- MCAM (melanoma cell adhesion molecule)
- PHGDH (phosphoglycerate dehydrogenase)
- FEN1 (flap structure-specific endonuclease 1)
- PTGDS (prostaglandin D2 synthase)
- MCM6 (minichromosome maintenance complex component 6)
- HMGCS1 (3-hydroxy-3-methylglutaryl-CoA synthase 1)
- MCM4 (minichromosome maintenance complex component 4)
- GRWD1 (glutamate rich WD repeat containing 1)
- FKBP14 (FKBP prolyl isomerase 14)
- PDZK1 (PDZ domain containing 1)
- ZBTB18 (zinc finger and BTB domain containing 18)
- CXCL8 (C-X-C motif chemokine ligand 8)
- POLE2 (DNA polymerase epsilon 2, accessory subunit)
- VRK1 (VRK serine/threonine kinase 1)
- DTL (denticleless E3 ubiquitin protein ligase adapter)
- PDGFRA (platelet derived growth factor receptor alpha)
- CENPU (centromere protein U)
- GINS2 (GINS complex subunit 2)

Gene list: LJP007 A549 24H-GSK-1059615-3.33
